# BRD-K02708799_GSK-1059615_A375_24_h_0.37_um

Organism: Homo sapiens
Source: Harmonizome dataset LINCS L1000 CMAP Signatures of Differentially Expressed Genes for Small Molecules
Set type: small molecule perturbation
Association: gene-small molecule associations by differential expression of gene following small molecule perturbation
Measurement: gene expression by L1000 assay

Increased expression (224):
1060P11.3, ABAT, ACTA2, ADD3, ADIRF, ADO, ALCAM, ALDH6A1, ALDH7A1, ALDOA, ANXA1, ANXA4, APOLD1, ASPN, ATP5MC2, BEX3, C2CD2, CADPS2, CAV1, CAV2, CBLB, CCL20, CCL4, CCN2, CCNB1IP1,
CCNG2, CD24, CD55, CD74, CD9, CD93, CDKN1B, CDKN2A, CEACAM6, CEMIP, CFB, CHI3L1, CIAO3, CKB, CLEC11A, COCH, COL10A1, COL11A1, COL15A1, COL1A1, COL1A2, COL3A1, COL5A2, CP, CPA3,
CXCL8, CYP1B1, CYP4B1, DAPK1, DCN, DDAH1, DEPTOR, DKK1, DMAC2L, DNAJC12, DPYSL3, DSP, EFNB2, EGR2, EIF4B, ELF3, EMP1, EPS8, EREG, ETS2, ETV1, ETV5, EXPH5, EYA2, FAM117A,
FBN1, FBXL12, FGFR3, FHOD3, FLRT2, FOXN3, FXYD3, FZD6, GALNT7, GAS1, GPRC5A, GREM1, GSDMB, GSN, GSPT2, GSTA4, GSTP1, GULP1, H2BC5, HBEGF, HDAC6, HIGD2A, HLA-B, HLA-DPA1, HLA-DQA1,
HOOK2, HOXD1, ID4, IDH2, IDO1, IDS, IFI6, IGF1R, IGFBP5, IGL, IMPDH2, IRS2, JAG1, KLK11, KRT19, KRT6A, KRT6B, LGALS3BP, LGR5, LIMCH1, LMOD1, LRRC15, LUM, LY75, MAFF,
MAGED1, MAP3K5, MAP7, MARCKS, MDK, ME2, MEIS1, MFAP5, MMP1, MSLN, MTMR11, MUC16, MVP, MX2, MXRA5, MYL9, NPIPB3, NPR3, NR4A2, NREP, NT5E, ORAI3, PDGFC, PDLIM1, PDLIM4,
PDP1, PDZK1IP1, PERP, PFDN5, PFKL, PLAAT4, PLCB4, PLEC, POSTN, PPM1H, PRAME, PXMP2, PYCARD, PYGL, RALGDS, RASGRP1, RELB, RFC5, RGS5, RHOBTB3, RNASE1, ROBO1, RPRD1A, RPS4Y1, S100A14,
SAT1, SCGB1A1, SCGB2A1, SCNN1A, SDC4, SELENOP, SEMA3C, SERPINB3, SERPINB4, SFN, SFTPA2, SFTPB, SH3BGRL, SLC26A2, SLC2A10, SNHG32, SORD, SOX9, ST6GALNAC5, STC1, STK38L, STON1, SULF1, TACSTD2, TAGLN,
TBC1D31, TCEAL4, TCEAL9, TFDP2, THBS2, TM7SF2, TNNC1, TOX3, TP53, TPM2, TRD, TRDV3, TSPYL5, TST, USP11, VCAN, WDR45, WDTC1, WNT5A, XYLT1, ZBTB18, ZDHHC11, ZFPM2, ZNF532

Decreased expression (124):
ABCG2 ADRM1 AK4 AKR1B1 AKR1C1 AKR1C2 AMD1 AMIGO2 ANP32E AQP3 ARHGDIB ARHGEF10 BNIP3 BST2 C7 CA2 CAPN6 CCDC86 CCR2 CD320 CD36 CDC25A CDC42 CHST15 CLU
CNDP2 CRELD2 CSTA CTSZ CXCL5 CYP3A5 DDIT4 DHRS2 DTL DUSP3 EEF1A2 ENO1 ENO2 EPHA3 FABP5 FSCN1 GCLM GINS2 GLDC GPI GPM6B GPRC5C GTPBP8 HERC5 HIGD1A
HMOX1 HOXA5 HPGD HSPA8 HSPH1 IFITM2 IFRD2 IGHM IGKC IGLJ3 JPT1 KCTD12 KRT17 KRT5 LEF1 LOXL2 LTF MLLT11 MSMB MT1E MT1F MT1M MYBL2 NAT1 NFE2
NIT1 NKX3-1 PDZK1 PFKFB3 PLK2 PLOD2 PODXL POP4 PRKACB PROCR PTBP3 PXDN RARRES1 REXO2 RGS13 RGS2 RNF114 RPA1 RPS11 RPS6KA1 RRAS2 S100A2 S100A7 S100A8 SERPINA1
SLA SLC1A3 SLC35F2 SLC39A8 SLC43A3 SLC5A6 SLPI SPON1 SPR SQSTM1 SRM SRSF3 SRSF7 STMN2 TACC1 TCL1A TCTN1 TENT5C TFRC TLE1 TUBG1 TYMS UGCG VDAC1
